BD-85-VR28_10uM
Homo sapiens, Harmonizome dataset NIBR DRUG-seq U2OS MoA Box Gene Expression Profiles

Dose=10uM, (2S)-2-[[3-(4-methylphenyl)imidazo[1,2-a]pyrazin-8-yl]amino]-3-pyridin-3-ylpropan-1-ol (Novartis, 145945971)

Link: https://pubchem.ncbi.nlm.nih.gov/compound/145945971
Set type: drug perturbation
Association: gene-drug perturbation associations by differential expression of gene following drug perturbation
Measurement: gene expression by RNA-seq

Increased expression (7):
MYL6, VIM, RHOG, KRT17, CRYAB, RPL28, RPS5

Decreased expression (2):
- DNASE2 (deoxyribonuclease 2, lysosomal)
- DHRS2 (dehydrogenase/reductase 2)
